Gene set: AA-99-OX27_1uM
Species: Homo sapiens
Database: Harmonizome dataset NIBR DRUG-seq U2OS MoA Box Gene Expression Profiles
Description: Dose=1uM, Tolnaftate, Fungal Squalene Monooxygenase Inhibitors targeting SQLE (Novartis, 5510)
Link: https://pubchem.ncbi.nlm.nih.gov/compound/5510
Set type: drug perturbation
Association: gene-drug perturbation associations by differential expression of gene following drug perturbation
Measurement: gene expression by RNA-seq

Increased expression (1):
- RHOG (ras homolog family member G)
